Organism: Homo sapiens
Source: Enrichr library LINCS L1000 Chem Pert
Set type: genes differentially expressed after treatment with a drug or compound
Resource: https://clue.io/

Up-regulated or higher (102):
ABI2 ADAM10 ADRA2A ADRA2B AHR AMDHD2 ANGEL2 APOE ARFGEF1 ASPH ATN1 BICD2 BIN3-IT1 BNIP3 CAD CAPN9 CD164 CD40 CD52 CDK13 CLCNKB COL4A3 COMMD4 COPS7B COPS8
CPNE6 CTSL CYLD CYP2E1 CYP2J2 DAPK1 DEFB1 DSN1 DUSP11 DUSP6 FBXO7 FBXO9 FGFR4 FOXI1 GABBR2 GAPDH GCLC GNL3L GPR65 H2BC8 HNRNPD HNRNPH2 HSPA13 HUS1 IARS2
ID4 IFNA14 IFRD1 INO80B IPPK ITCH ITGB4 ITGB5 JAG2 KCNC3 KCND3 KCNJ16 KCNK7 KCTD7 KLF9 KLHL27 LAMC3 LBP LGALS8 MAP2K2 MAP7D1 MARS1 MPP3 MRM2 NPHP4
NTRK2 OGFRL1 OR7A5 OSBPL7 PARD3 PCLAF PGAM1 PGGT1B PLA2G2E PLPBP PPFIBP2 PPP1R7 PRDM2 PSMB10 RAB11FIP2 RELB RPS6KB1 RSU1 SIGLEC8 SPICE1 SYT1 SYT11 TDRD3 TNPO2 UCP3
ZKSCAN5 ZNF335

Down-regulated or lower (46):
ADCK2 ADRA1A ALDH9A1 ALDOA AP1M2 ARFRP1 ATOX1 AURKA BMP2K C6orf62 CACNB1 CASP1 CASP10 CCL19 CCNF CD44 CD55 CDKN1C CEP57 CERS4 CIB2 CLEC1B CLEC2B CMPK1 CPNE3
DDT DHRS2 DNASE1L1 DRD3 EP400 ERBIN ESRP2 FAM131B GAS2 GMNN GNAS HSPH1 IGFBP1 MELK MYO1F NAXD PVRIG RNF128 SLC27A3 TUBB6 VPS26C

Gene list: CPC006 HT115 6H-pp-30-11.1
